Organism: Homo sapiens
Source: Enrichr library LINCS L1000 Chem Pert
Set type: genes differentially expressed after treatment with a drug or compound
Resource: https://clue.io/

Up-regulated or higher (63):
HLTF, RRP1B, DNAI2, YRDC, PTPN6, KERA, TMEM70, ZNF83, CHERP, HOXB8, MDN1, ZWILCH, MAPKAP1, TMEM186, ZNF132, ZWINT, ATP11B, CRB1, REEP4, G6PC2, PSG3, SYT11, CCND1, CAPG, SEC23A,
SOX11, NRXN2, RREB1, CYP1A2, ZNF862, BUB1B, PITPNM1, HNF4A, TMEM161A, WSB2, LMO4, ZXDB, ITCH, ATP2C1, SLC25A46, TNPO2, WWOX, WNT7A, ITGB3, RNH1, ZXDC, HLF, PNMA2, NCR3, PROM1,
ALDH7A1, HNRNPH2, FZD7, ZNF91, ZNF821, ENDOU, ACBD3, GYG2, ESR1, NPAT, RBM42, VEGFA, EDA

Down-regulated or lower (68):
- ABCC6 (ATP binding cassette subfamily C member 6)
- ABCC8 (ATP binding cassette subfamily C member 8)
- ACRV1 (acrosomal vesicle protein 1)
- AICDA (activation induced cytidine deaminase)
- ALDH9A1 (aldehyde dehydrogenase 9 family member A1)
- ALDOA (aldolase, fructose-bisphosphate A)
- ANKRA2 (ankyrin repeat family A member 2)
- AP3S2 (adaptor related protein complex 3 subunit sigma 2)
- ARHGAP33 (Rho GTPase activating protein 33)
- ARHGAP35 (Rho GTPase activating protein 35)
- ARID3B (AT-rich interaction domain 3B)
- ARRB2 (arrestin beta 2)
- ATAD2 (ATPase family AAA domain containing 2)
- BABAM2 (BRISC and BRCA1 A complex member 2)
- CADM4 (cell adhesion molecule 4)
- CCR9 (C-C motif chemokine receptor 9)
- CD47 (CD47 molecule)
- CD8B (CD8 subunit beta)
- CHIC2 (cysteine rich hydrophobic domain 2)
- CHRNG (cholinergic receptor nicotinic gamma subunit)
- CIB2 (calcium and integrin binding family member 2)
- CLDN9 (claudin 9)
- CLEC1B (C-type lectin domain family 1 member B)
- CLEC2B (C-type lectin domain family 2 member B)
- COCH (cochlin)
- COL4A6 (collagen type IV alpha 6 chain)
- COL5A1 (collagen type V alpha 1 chain)
- CREBL2 (cAMP responsive element binding protein like 2)
- CSN3 (casein kappa)
- DAXX (death domain associated protein)
- DDR1 (discoidin domain receptor tyrosine kinase 1)
- DEGS1 (delta 4-desaturase, sphingolipid 1)
- DENND1C (DENN domain containing 1C)
- DENR (density regulated re-initiation and release factor)
- DNAJC1 (DnaJ heat shock protein family (Hsp40) member C1)
- DYNC2LI1 (dynein cytoplasmic 2 light intermediate chain 1)
- EN1 (engrailed homeobox 1)
- EPB41L1 (erythrocyte membrane protein band 4.1 like 1)
- ERAP1 (endoplasmic reticulum aminopeptidase 1)
- EYA2 (EYA transcriptional coactivator and phosphatase 2)
- FDFT1 (farnesyl-diphosphate farnesyltransferase 1)
- FERMT2 (FERM domain containing kindlin 2)
- GABRP (gamma-aminobutyric acid type A receptor subunit pi)
- GRM4 (glutamate metabotropic receptor 4)
- GUCA2B (guanylate cyclase activator 2B)
- HOXA2 (homeobox A2)
- IGFBP3 (insulin like growth factor binding protein 3)
- ILK (integrin linked kinase)
- INPP1 (inositol polyphosphate-1-phosphatase)
- ITGBL1 (integrin subunit beta like 1)
- KEAP1 (kelch like ECH associated protein 1)
- KIF14 (kinesin family member 14)
- KLHL21 (kelch like family member 21)
- LYRM1 (LYR motif containing 1)
- NENF (neudesin neurotrophic factor)
- PRUNE1 (prune exopolyphosphatase 1)
- PSME2 (proteasome activator subunit 2)
- PTMA (prothymosin alpha)
- RAC2 (Rac family small GTPase 2)
- SDHB (succinate dehydrogenase complex iron sulfur subunit B)
- SEC22B (SEC22 homolog B, vesicle trafficking protein)
- TFDP1 (transcription factor Dp-1)
- TMEM267 (transmembrane protein 267)
- VPS28 (VPS28 subunit of ESCRT-I)
- WDR26 (WD repeat domain 26)
- ZC2HC1C (zinc finger C2HC-type containing 1C)
- ZRSR2 (zinc finger CCCH-type, RNA binding motif and serine/arginine rich 2)
- ZSCAN12 (zinc finger and SCAN domain containing 12)

Gene list: CPC002 HCC515 6H-roscovitine-10.0
